# BRD-K48195722

Organism: Homo sapiens
Source: Harmonizome dataset LINCS L1000 CMAP Chemical Perturbation Consensus Signatures
Set type: small molecule perturbation
Association: gene-small molecule associations by differential expression of gene following small molecule perturbation
Measurement: gene expression by L1000 assay

Increased expression (197):
SLC2A1, VAV3, SQOR, CTSS, CCL18, LDHB, FOXJ1, ACVR2B, AGTR2, SEMA6A, FRY, LRRN2, PCNT, GATA2, TSPOAP1, ZNF93, CATSPERB, ANKRD17, ACSBG1, TRIM66, CDH3, RASGRP1, HDC, CES3, PDE4A,
PLN, RPS17, ARHGAP44, ZNF43, ZC3H4, WDR73, ANKRD6, REPS1, BAHCC1, CHIT1, AP3B2, MYB, AMBRA1, SOS1, PILRB, HRK, ENTREP1, UCHL1, TBC1D9B, TXN, PLCH1, RSAD2, HMBS, CSPP1, RPL38,
TEKT2, DNAI4, LYN, DNAH7, DNAAF11, BCR, NEIL1, AP3D1, RPS11, IFNA10, DPP6, PPP1R3C, TFDP1, RAB36, CEP350, ATP8B4, HTR2B, ALPK3, INPP5D, RNF115, C8orf44, PGM1, FARP1, PSMD11, CLXN,
TSGA10, IFIH1, BECN1, FOXC1, RPL36, ALPG, DHRS2, ADNP, GAB1, DENND4C, SLC31A2, GNAQ, LARGE1, NTSR2, RAB15, DEPDC5, RBFA, TESMIN, CLDN10, EFHC2, NEDD8, PPP4R3A, TMED3, RPP38, YWHAH,
ARHGAP32, PHF20L1, SNRPA1, CNOT7, CNPY2, TESC, EVL, ZNF16, ZER1, AKR1B1, SLC27A6, IL13RA1, PTER, NDUFS3, HMGB1, ADCY8, SLAMF8, MPO, IRF5, CEP170B, CPA3, CYP11B2, ARHGEF17, KMT2A, MFHAS1,
C2CD3, ATF7IP, ZNF85, CD5, FGD6, ZNF273, CSF2RB, KCNJ16, RPS8, KCNE4, CSF3R, CTDP1, CTSH, GLA, NEIL3, ANXA1, GDE1, SNX27, MTAP, CDH22, RPAP1, FZD4, MCM7, ADAMTSL3, FSCN1,
POP7, SCTR, NPEPPS, GDF9, FCER1A, RASGRP3, FAM174C, ATP5MG, SIK1, NFX1, TRHR, ITPR1, CD14, SIGLEC15, GATA3, KANK1, LRP2, IFIT2, PHC1, AHNAK, C1QTNF3, ZNF253, TRPV6, CRH, PARP6,
C1orf35, KLHL9, WHR1, EIF6, KBTBD11, PGAP4, SMG8, GLB1L2, NUDT18, H2AX, ALOX5, CUX1, IDH2, TIMM13, RASGRF1, GNL3L, ZBTB44, KLHL21, RPL13, TGIF1, NR3C2, SIGLEC8

Decreased expression (224):
ABCG5, ASCC3, C4BPB, TES, GAS2, APOC3, SERPIND1, UGT2B4, CYP3A7, MTRR, SULT2A1, C9, ACTL6A, ETNK2, KNG1, MTTP, KCTD12, IL6ST, REEP1, AGXT, APOB, ANGPTL8, PAK2, HCFC2, RAD17,
CFHR4, SLC38A4, COL13A1, TBCCD1, NES, SERPINC1, GHR, LAPTM4A, F2, PRR15L, CFHR5, GFOD1, SOAT2, TAF11, TMSB15A, APOA1, F13B, ANG, MBL2, ETFB, HPR, CYP2C8, LEPR, ARL15, NUP88,
SEH1L, CFHR2, FETUB, AMBP, NKX3-1, INSL3, MRPS10, UBE3B, AGGF1, ARG1, RDH16, CYP3A4, INHBE, MEST, SAGE1, RAMP2, YBX2, CNPY3, OTC, FABP1, C8B, PAGE1, KLHL36, TFAP2A, LIN7C,
PTPN21, CDO1, VNN2, GLP2R, PTPN2, ATF2, CPB2, ARHGAP28, CLEC3B, SAR1A, C8A, C6, B4GAT1, SERPINA7, F9, ASGR2, SOX5, HERC2P3, VTN, TPST1, ANTXR1, CD302, PRKAA1, SOCS3, CTAG2,
CAMSAP2, OLFML3, CAPZA1, FYN, UBE2D1, SPANXD, CETN3, PLG, F12, DCC, GPN3, HLTF, STK3, C8G, EPHA3, SIRT2, BCKDHA, TRAPPC8, MAGEA1, PPP1R2, MAPRE3, NHS, KDM4D, APCS, GREM2,
ZFP69B, INSL6, GID4, AVPR1A, ACSL1, ASIP, RAB33B, CRNKL1, FERMT2, CRTAP, INTS12, AHSG, H2AC6, RGS3, CRP, TRMT5, APOF, NCAPG, MAT1A, SERPINA4, NVL, TCP11L1, HNRNPH3, CHMP3, TNP1,
KLHDC2, TTR, BRAP, TMEM8B, PTPRZ1, SEPTIN7, LDHAL6B, HAO1, PPP2R5A, NAALAD2, DCPS, CMC2, NPC1L1, CDK5R1, SMYD3, KPTN, TDG, TXNL4B, ADH1A, ABCB4, ABCA8, RRP15, SYNGR4, POLR3F, LDHA,
PPIP5K2, NR0B2, NAGA, DNAJC8, ITIH2, SORT1, CACNA2D1, ROBO1, CEMIP2, ATP6AP1, AADAC, GUSB, ACP3, CSF3, PRKACA, COLEC11, HMGN2, RSPH6A, IRGC, ATP6V0A4, SEC24A, ARSJ, WDR3, PRPS1L1, PENK,
VCPKMT, COX7A1, ERP29, NAV3, AKR1D1, NUCB1, SERPINA10, CTSF, RBFOX1, NRG1, TDO2, DPYSL2, CKM, DUSP21, ASB1, VASH2, HYAL1, FCN2, SENP5, APOA2, ACSL4, HOXD3, ICOS, CPN2
